Organism: Homo sapiens
Source: Enrichr library HDSigDB Human 2021
Set type: gene signatures collected for Huntington's disease research
Resource: https://www.hdinhd.org/

Genes (20):
ARHGAP45, CCND3, CST3, DIP2B, EPB41L2, FYB1, HEXB, IKZF1, LAIR1, LAIR2, MERTK, P3H2, PENK, PLP1, PLXDC2, SERINC3, SLC8A1, TGFBR1, TTR, ZEB2

Set: Genes Down-Regulated In Microglial Cells Of zQ175DN Vs WT PMID32681824
Study: PMID:32681824
